phenindione-2868
Homo sapiens, Harmonizome dataset CMAP Signatures of Differentially Expressed Genes for Small Molecules

Set type: small molecule perturbation
Association: gene-small molecule associations by differential expression of gene following small molecule perturbation
Measurement: gene expression by microarray

Increased expression (98):
ADAM22 AGO4 AQR ARHGAP33 ARID1A B3GALT4 BIN1 BORCS6 BTN2A2 C3orf18 CAMK1G CCDC85B CD47 CEACAM4 CLEC7A COL19A1 COL4A3 COX6A2 CXCR2 CYTH1 DCAF1 DCBLD2 DLX2 EDNRB EPHB2
EPX ERCC2 ERO1B ESR2 F9 FBLN1 FGD1 FKBP8 FUT6 FXYD5 GASK1B GJA4 H3C6 HAAO HAS1 HFE HLA-DMB HS6ST1 HTR3A IL23A ITGA8 JAM3 KANSL1L KCNAB1 KLF8
LAMP1 LENEP MATN1 MYL4 NEFL NHERF2 NR4A1 NR6A1 OAS2 OSBPL10 PENK PER1 PKP1 PLA2G7 PLD1 PRDM10 PROM1 PXN RARA RELB RPL23AP32 S100A8 SAA4 SDC2 SERPINE1
SERPINE2 SH3BP2 SLC24A1 SLC44A1 SLC49A3 SLC7A8 SMG6 SORBS3 TBCD TCF3 TCP10L TGFA TMLHE TMPRSS15 TMPRSS4 TRIM29 TRIM38 TRIP11 TSPAN9 UPF3A ZNF286A ZNF391 ZNF446

Decreased expression (97):
- TARP (TCR gamma alternate reading frame protein)
- FOXRED2 (FAD dependent oxidoreductase domain containing 2)
- NAV2 (neuron navigator 2)
- C14orf93 (chromosome 14 open reading frame 93)
- TMA16 (translation machinery associated 16 homolog)
- RNF2 (ring finger protein 2)
- STRN4 (striatin 4)
- NPIPB15 (nuclear pore complex interacting protein family member B15)
- GSTCD (glutathione S-transferase C-terminal domain containing)
- XK (X-linked Kx blood group antigen, Kell and VPS13A binding protein)
- PRICKLE3 (prickle planar cell polarity protein 3)
- IGSF1 (immunoglobulin superfamily member 1)
- BICRA (BRD4 interacting chromatin remodeling complex associated protein)
- TFAP4 (transcription factor AP-4)
- MUL1 (mitochondrial E3 ubiquitin protein ligase 1)
- ELMO3 (engulfment and cell motility 3)
- BCL9 (BCL9 transcription coactivator)
- XRCC2 (X-ray repair cross complementing 2)
- USP27X (ubiquitin specific peptidase 27 X-linked)
- BAK1 (BCL2 antagonist/killer 1)
- IGFBP6 (insulin like growth factor binding protein 6)
- TMEM242 (transmembrane protein 242)
- NRGN (neurogranin)
- RTL10 (retrotransposon Gag like 10)
- ZNF442 (zinc finger protein 442)
- CCDC25 (coiled-coil domain containing 25)
- IL17RA (interleukin 17 receptor A)
- ABCG1 (ATP binding cassette subfamily G member 1)
- L2HGDH (L-2-hydroxyglutarate dehydrogenase)
- SLC22A4 (solute carrier family 22 member 4)
- FAH (fumarylacetoacetate hydrolase)
- TM6SF1 (transmembrane 6 superfamily member 1)
- GLB1L2 (galactosidase beta 1 like 2)
- F3 (coagulation factor III, tissue factor)
- NEAT1 (nuclear paraspeckle assembly transcript 1)
- H4C11 (H4 clustered histone 11)
- INPP1 (inositol polyphosphate-1-phosphatase)
- ASIC3 (acid sensing ion channel subunit 3)
- TMEM115 (transmembrane protein 115)
- SSR3 (signal sequence receptor subunit 3)
- GSTM2 (glutathione S-transferase mu 2)
- MAP3K14 (mitogen-activated protein kinase kinase kinase 14)
- TMEM62 (transmembrane protein 62)
- PARP16 (poly(ADP-ribose) polymerase family member 16)
- MAFB (MAF bZIP transcription factor B)
- MITF (melanocyte inducing transcription factor)
- FFAR2 (free fatty acid receptor 2)
- FHIP2B (FHF complex subunit HOOK interacting protein 2B)
- SCAI (suppressor of cancer cell invasion)
- GUSBP3 (GUSB pseudogene 3)
- TRMT2B (tRNA methyltransferase 2B)
- FBXL6 (F-box and leucine rich repeat protein 6)
- CDK3 (cyclin dependent kinase 3)
- ZNF189 (zinc finger protein 189)
- C1orf105 (chromosome 1 open reading frame 105)
- USP36 (ubiquitin specific peptidase 36)
- LYL1 (LYL1 basic helix-loop-helix family member)
- SLC25A23 (solute carrier family 25 member 23)
- PNRC1 (proline rich nuclear receptor coactivator 1)
- ZNF571 (zinc finger protein 571)
- H4C6 (H4 clustered histone 6)
- ZNF747 (zinc finger protein 747)
- ATG16L1 (autophagy related 16 like 1)
- CPPED1 (calcineurin like phosphoesterase domain containing 1)
- GEMIN8 (gem nuclear organelle associated protein 8)
- AXIN1 (axin 1)
- GPATCH3 (G-patch domain containing 3)
- SOX12 (SRY-box transcription factor 12)
- VEGFC (vascular endothelial growth factor C)
- SUZ12P1 (SUZ12 pseudogene 1)
- LYPD3 (LY6/PLAUR domain containing 3)
- ZNF428 (zinc finger protein 428)
- KLF7 (KLF transcription factor 7)
- ZNF574 (zinc finger protein 574)
- GIT1 (GIT ArfGAP 1)
- UBOX5 (U-box domain containing 5)
- TRAF2 (TNF receptor associated factor 2)
- NES (nestin)
- CLDN15 (claudin 15)
- SREBF1 (sterol regulatory element binding transcription factor 1)
- HSPBP1 (HSPA (Hsp70) binding protein 1)
- FRK (fyn related Src family tyrosine kinase)
- MAP3K20 (mitogen-activated protein kinase kinase kinase 20)
- TBC1D19 (TBC1 domain family member 19)
- P3H1 (prolyl 3-hydroxylase 1)
- ZNF862 (zinc finger protein 862)
- FER (FER tyrosine kinase)
- MICAL1 (microtubule associated monooxygenase, calponin and LIM domain containing 1)
- ALKBH4 (alkB homolog 4, lysine demethylase)
- PLCD1 (phospholipase C delta 1)
- TAOK1 (TAO kinase 1)
- MBTD1 (mbt domain containing 1)
- BCORL1 (BCL6 corepressor like 1)
- SHARPIN (SHANK associated RH domain interactor)
- CIDEC (cell death inducing DFFA like effector c)
- USB1 (U6 snRNA biogenesis phosphodiesterase 1)
- ASPSCR1 (ASPSCR1 tether for SLC2A4, UBX domain containing)
